Organism: Mus musculus
Source: Enrichr library HDSigDB Mouse 2021
Set type: gene signatures collected for Huntington's disease research
Resource: https://www.hdinhd.org/

Genes (46):
Nrxn1, Klhl36, Immt, Vti1a, Mrpl24, Yipf5, Tmub1, Steap2, Mvk, Tefm, Dlg1, Rhbdf1, Pygl, Magi1, Zfand6, Zfand2a, Meig1, Gtf3c2, Eef1d, Bcl9, Pde7b, Tmem41b, Nvl, Eif3c, Pcf11,
Icmt, Gatad1, Timeless, Frs2, Ndufb4, Septin10, Xrcc5, Ndp, Sirt4, Eif4g2, Myo1d, Ift25, Pcdhgc5, Lmbrd1, L2hgdh, Bid, Pak6, Dmap1, Fastkd1, Tpd52, Hrh3

Gene list: Differentially Expressed Soluble Proteins In Striatum Of 5 Wk R6/2 Mice PXD004973
